Set: PAK4 knockdown 96h HA1E
Species: Homo sapiens
Database: Enrichr library L1000 Kinase and GPCR Perturbations
Set type: genes differentially expressed after knockdown, knockout, mutation or overexpression of the named gene
Resource: https://clue.io/

Up-regulated or higher (300):
ZNF814, KLHL29, TAF6L, SCGB1D2, NRF1, WRAP73, NPAT, GART, SOAT2, RAI1, RHEB, FGF22, BTNL2, SH3BP2, PCNX2, SBNO1, MAPK4, CCND1, CATSPERG, ZNF276, SNX29, SRPRA, CRX, TUT4, SLC15A1,
ZNF154, FAM186A, SUPT7L, RPL10, FXN, PHF20L1, VSX1, METTL2B, CCDC40, ADGRL1, CACNA1G, LPCAT3, ABCF2, GLRA2, INPP4A, PCCA, LINC00260, IFNA6, KCNIP2, ZFR2, SAFB, BRIX1, ARR3, FN3K, LOC647070,
FASLG, METAP2, HS3ST3B1, GALK1, AGFG2, DHX57, DHODH, UPK3A, BTRC, URB1, RNF2, CIAO1, DCHS2, RNFT1, NAT10, KLHL20, PDS5B, CLCN1, TTI2, GLE1, SRF, TOP3B, ZNF41, RPS6KB1, HIPK3,
FAM66D, CDKN2A-AS1, KPLCE, TFIP11, LINC00474, VIM, OTOF, TRAPPC10, PUS1, POGZ, KCNAB3, H4C7, TCHH, TGS1, LARP4B, TUBGCP3, MVB12B, NOS2, ASMTL-AS1, FBXO41, RXRB, RPL3, SPATA2, HERC2, ACAD8,
KDM4C, KCNC2, TRMT1, ZSCAN32, TMEM121, BRF1, NFRKB, EZH1, IRX5, GABPA, MADD, CEACAM21, DTNB, TSPY1, SEMA4F, TRAF3, METTL16, IGF2-AS, ACKR2, AKAP11, ZNF343, KIF2A, DCAF7, FAM182B, ZBED4,
SCIN, HYDIN, NIPAL3, ILF3, KRABD4, UNC119, RIMS3, GTF3C2, BYSL, KMT2A, SPTLC3, DCAF13, STEEP1, MLLT10, DPM2, MIR600HG, TRAP1, ZNF551, FUBP1, CPLX2, ADAM30, IDE, SLC14A2, SHBG, ATF7IP2,
LOC100128640, LLPH, ZNF235, SLC4A5, PRICKLE3, EXOG, PPP4R3A, AHCTF1, TRPC3, RNF216, KCNQ4, PRDM2, STRADA, RFXAP, RFPL2, MCF2, AQR, PUM2, SZT2, CDH7, TEDAR, CDH20, NUFIP1, SRSF11, RFC3,
UBA6, GRK1, ZNF550, RRP9, RIF1, MTHFSD, SETDB1, BPY2, ZNF839, ADGRB3, COX10, OTUD4, EPB41, SHANK2, EFR3B, TNPO2, GNL3LP1, PAXBP1, PIWIL2, ATAD2B, INCENP, GGTLC2, ZBTB6, ATF2, MARK3,
SLC19A1, SLC6A5, VEZT, USP34, SLC39A9, C2CD5, TAF4, VPS13A, MRPL34, NR2C1, RFC1, PLAGL2, EXOSC2, NUP50, ZNF324B, ZNF3, HOXB9, TTLL1, NTRK3, RNF8, CCDC33, LMTK2, CDK5R1, ZNF79, SLC68A1,
PPFIA3, FAM215A, FSCN2, LYRM9, C2orf42, UBIAD1, UBE3A, ANGEL2, EXOSC5, TPRA1, STRN3, BNIP1, PLPBP, CHRNA10, EDRF1, TRBV10-2, RSBN1, ERC2-IT1, POMT1, AMELY, BCL9, CASP2, SEMA4G, TMEM209, POLDIP3,
TRIM27, DDX49, FOXD2, LRRC47, GSTCD, RBM48, TRPC7, PLEKHA8P1, MAGOH, GTPBP3, MGC2752, TLX1, KCNMB3, DDX47, NMT1, IL37, CD2BP2, VWA8, UBC, PAPOLG, SRPK1, GPATCH4, PAAF1, HERC2P3, NSD3,
ZNF614, CPT1A, MEG3, MAN1A2, REST, MYT1, AFG2B, ADRA1D, SLC25A12, HEYL, TKFC, CEP104, WSCD2, URB2, SLC18A3, ACOT11, DRD4, SIRT3, RBPJL, NR3C1, LOC100130741, ATF7, H2AC15, MLYCD, NPHP4

Down-regulated or lower (300):
AAMP, ABCA7, ABO, ACOX3, ACSM1, ADAM20, ADRA1B, AMACR, AMHR2, ANGPT4, APOOL, ARHGAP1, ARPC2, ASIC3, ATG10, ATG4B, ATOSB, ATP2B3, AVPR2, AZGP1P1, B3GNT4, BAZ2A, BCO1, BICDL1, BMP15,
BOK, BPESC1, BTBD7, C13ORF41, C14ORF56, C1orf50, C5AR2, CABP5, CACNA1S, CACNG5, CAPN10, CCDC82, CCNB1, CD22, CD5, CDC25C, CDKL5, CENPT, CGGBP1, CHAT, CHRNA6, CHRNB3, CHRNE, CLCN7, CNTNAP3B,
COL19A1, CRHR2, CRYBA1, CTDNEP1, CTNNA1, CYB5R4, CYLC1, CYP2U1, DDAH1, DGKQ, DHX32, DIAPH3, DIO3, DLGAP1, DLGAP4, DMC1, DNAJC8, DNASE2B, DNM1L, DOCK5, DOHH, DUS2, DYRK1B, ECE1, EFCAB11,
EFNA2, ELP6, F2RL2, FAM13C, FBP2, FBXL18, FBXW10B, FDPS, FER1L4, FGF16, FLII, FOXP3, FSHR, FYN, FZR1, GABRG3, GALR1, GCM1, GFM1, GIPR, GJA9, GNAS, GPR135, GPR137, GPR32,
GPR37L1, GSK3A, GUCA1A, GUCY2F, H2AC4, H2BC15, H3-4, HDLBP, HERC3, HES2, HMGXB3, HNF1A, HPS1, HTR1D, HTR6, IGH, IGHG1, INKA2, INO80D, INVS, ITGB1, ITGB3, KCNC3, KCNK13, KIAA1654,
KIR2DL1, KLF17P1, KLF8, KLHL36, KLHL7, KLK15, KRT33B, KRT36, KRTAP5-9, KSR1, LCOR, LMF2, LOC100131532, LOC100287483, LOC100506571, LOC100507630, LOC1720, LOC400084, LOC57399, LOC79999, MAML3, MAP4K2, MAP7D3, MAPK8IP3, MBD2,
MC1R, MINDY2, MMP24, MPL, MRAS, MRPS12, MRTFA, MTMR10, MTNR1B, MVK, MYCNOS, MYL7, MYLK3, MYO7B, NCKIPSD, NCLN, NCOR2, NDUFAF5, NECTIN1, NEU2, NEUROD4, NEUROG3, NGF, NKX3-1, NOX3,
NR5A1, NRDE2, NUDT7, ODAD2, ONECUT2, OR3A2, OR7A10, OSGIN1, P2RX3, P2RY1, PAK4, PART1, PCDHA3, PCDHB17P, PCDHGA9, PCDHGB6, PCYT1A, PCYT1B, PDE6A, PDGFB, PDZD7, PELP1, PFKFB4, PKD2L2, PLA2G3,
PLCB2, POU3F4, POU6F1, PPARA, PPARD, PPIP5K1, PRKAA2, PSKH1, PSMD2, PSPN, PTPN21, PURG, PXDN, PYHIN1, QPCTL, RASAL2, RASGRP2, RBM17, RDH8, RECQL5, REM1, RHO, RNPEPL1, RORB, RPL39,
RPL7, RPS23, RPS6KA4, RREB1, S100A13, SAA3P, SCLY, SCN2B, SDHB, SENP5, SERGEF, SHOX, SIPA1, SIPA1L3, SIRT6, SLC12A4, SLC22A14, SLC2A4, SLC5A5, SMARCAL1, SMG6, SMIM2, SNAI1, SNTB2, SOX1,
SP3P, SPACA1, SPI1, SPICE1, SPPL2B, SSTR5, ST8SIA2, STAMBPL1, SUMO1, SUPT5H, SYDE1, SYNC, TAAR5, TACR1, TBC1D29P, TBR1, TCP11L1, TDRD1, TES, TEX28, TIMP1, TMPRSS5, TOP3A, TP53I11, TPSG1,
TRADD, TRIM3, TRMT44, TRPM3, TSR3, TUB, TUBA3C, TUBA8, TXNRD2, ULBP1, VAC14, VASP, VN1R1, VPS9D1, WAS, WNT8B, ZFPL1, ZIC4, ZNF205-AS1, ZNF280B, ZNF355P, ZNF613, ZNF821, ZP2, ZSCAN2
